Organism: Homo sapiens
Source: Harmonizome dataset Tahoe Therapeutics Tahoe 100M Perturbation Atlas
Set type: drug perturbation
Association: gene-drug perturbation associations by differential expression of gene following drug perturbation
Measurement: gene expression by RNA-seq

Increased expression (100):
- EXT1 (exostosin glycosyltransferase 1)
- RNF213 (ring finger protein 213)
- SPTBN1 (spectrin beta, non-erythrocytic 1)
- MACC1 (MET transcriptional regulator MACC1)
- LMO7 (LIM domain 7)
- GCLC (glutamate-cysteine ligase catalytic subunit)
- SMAD3 (SMAD family member 3)
- AKAP13 (A-kinase anchoring protein 13)
- FAT1 (FAT atypical cadherin 1)
- MGAT5 (alpha-1,6-mannosylglycoprotein 6-beta-N-acetylglucosaminyltransferase)
- SLC2A1 (solute carrier family 2 member 1)
- TNNC1 (troponin C1, slow skeletal and cardiac type)
- HKDC1 (hexokinase domain containing 1)
- EPSTI1 (epithelial stromal interaction 1)
- TSC22D1 (TSC22 domain family member 1)
- SIPA1L2 (signal induced proliferation associated 1 like 2)
- MYH9 (myosin heavy chain 9)
- KLF5 (KLF transcription factor 5)
- LCN2 (lipocalin 2)
- DST (dystonin)
- MLPH (melanophilin)
- GULP1 (GULP PTB domain containing engulfment adaptor 1)
- PDZD8 (PDZ domain containing 8)
- MYO5B (myosin VB)
- MX1 (MX dynamin like GTPase 1)
- TJP1 (tight junction protein 1)
- INTS6 (integrator complex subunit 6)
- HUWE1 (HECT, UBA and WWE domain containing E3 ubiquitin protein ligase 1)
- LPP (LIM domain containing preferred translocation partner in lipoma)
- TRIO (trio Rho guanine nucleotide exchange factor)
- ZNF292 (zinc finger protein 292)
- B2M (beta-2-microglobulin)
- ELOF1 (elongation factor 1)
- SRRM2 (serine/arginine repetitive matrix 2)
- TIPARP (TCDD inducible poly(ADP-ribose) polymerase)
- MUC13 (mucin 13, cell surface associated)
- PACSIN2 (protein kinase C and casein kinase substrate in neurons 2)
- EEF2 (eukaryotic translation elongation factor 2)
- FRMD5 (FERM domain containing 5)
- ETV6 (ETS variant transcription factor 6)
- ADAR (adenosine deaminase RNA specific)
- B4GALT5 (beta-1,4-galactosyltransferase 5)
- DPP4 (dipeptidyl peptidase 4)
- PABPC1 (poly(A) binding protein cytoplasmic 1)
- VEGFA (vascular endothelial growth factor A)
- LURAP1L (leucine rich adaptor protein 1 like)
- ERN1 (endoplasmic reticulum to nucleus signaling 1)
- FNIP2 (folliculin interacting protein 2)
- ALCAM (activated leukocyte cell adhesion molecule)
- FNDC3B (fibronectin type III domain containing 3B)
- MAN1A1 (mannosidase alpha class 1A member 1)
- HSP90AA1 (heat shock protein 90 alpha family class A member 1)
- MSI2 (musashi RNA binding protein 2)
- OAS3 (2'-5'-oligoadenylate synthetase 3)
- ARHGAP26 (Rho GTPase activating protein 26)
- APP (amyloid beta precursor protein)
- NFE2L2 (NFE2 like bZIP transcription factor 2)
- DNAJC15 (DnaJ heat shock protein family (Hsp40) member C15)
- HSPA9 (heat shock protein family A (Hsp70) member 9)
- RUNX1 (RUNX family transcription factor 1)
- STS (steroid sulfatase)
- TNFRSF21 (TNF receptor superfamily member 21)
- VCL (vinculin)
- PCCA (propionyl-CoA carboxylase subunit alpha)
- SIK3 (SIK family kinase 3)
- TRIM2 (tripartite motif containing 2)
- FNIP1 (folliculin interacting protein 1)
- KYNU (kynureninase)
- RND3 (Rho family GTPase 3)
- TMEM123 (transmembrane protein 123)
- HIVEP2 (HIVEP zinc finger 2)
- MCU (mitochondrial calcium uniporter)
- HSPH1 (heat shock protein family H (Hsp110) member 1)
- FHL2 (four and a half LIM domains 2)
- HNRNPU (heterogeneous nuclear ribonucleoprotein U)
- MED13 (mediator complex subunit 13)
- ARHGEF12 (Rho guanine nucleotide exchange factor 12)
- LHFPL2 (LHFPL tetraspan subfamily member 2)
- EIF4G1 (eukaryotic translation initiation factor 4 gamma 1)
- STK24 (serine/threonine kinase 24)
- FZR1 (fizzy and cell division cycle 20 related 1)
- RBM47 (RNA binding motif protein 47)
- ZHX2 (zinc fingers and homeoboxes 2)
- LOC112694756 (uncharaterized LOC112694756)
- SOX9 (SRY-box transcription factor 9)
- ARHGAP5 (Rho GTPase activating protein 5)
- DUSP10 (dual specificity phosphatase 10)
- ZSWIM6 (zinc finger SWIM-type containing 6)
- YAP1 (Yes1 associated transcriptional regulator)
- CLIP1 (CAP-Gly domain containing linker protein 1)
- LRCH1 (leucine rich repeats and calponin homology domain containing 1)
- PARP9 (poly(ADP-ribose) polymerase family member 9)
- HS2ST1 (heparan sulfate 2-O-sulfotransferase 1)
- MYO1E (myosin IE)
- TNFRSF19 (TNF receptor superfamily member 19)
- MAP7 (microtubule associated protein 7)
- PKM (pyruvate kinase M1/2)
- MX2 (MX dynamin like GTPase 2)
- INPP4B (inositol polyphosphate-4-phosphatase type II B)
- MAP4K5 (mitogen-activated protein kinase kinase kinase kinase 5)

Decreased expression (100):
TPT1, HSP90B1, ZMYND8, PTMA, HSPA5, EZR, SCD, ITGA6, SDC4, WSB1, SQSTM1, DIAPH3, NPSR1, RHOBTB3, S100A6, TM4SF19, STAT1, TMSB10, TOP2A, TNS4, TM4SF1, EGR1, AHNAK, GCC2, RPL35A,
LYZ, SMC4, COG6, SEMA4B, AGR2, MPHOSPH8, RPL34, MKI67, EIF1, CYP3A5, MINDY2, NDRG1, VPS37B, TNFRSF10B, RPS24, AKAP9, FOS, HMGB1, RPLP1, PIBF1, UBE2B, GAPDH, CENPF, STAT3, POLR2A,
GNAS, HMGCS1, HLA-E, TMEM263, LCORL, ZBTB20, GOLPH3L, PCK1, ARL6IP1, S100P, UBE2R2, MBD5, DHRS3, BRCA2, P4HA1, ITPKC, WASF2, SLC38A1, PTPN12, TMPRSS4, IRF1, NECTIN2, NUCKS1, IFT88, DDIT3,
IRF2BP2, BAIAP2L1, CTSD, ANXA2, LDLR, SEC22A, ACSL3, MCTP1, RRM2, HDLBP, SMIM14, GPRC5A, ATP2C2, HM13, RPS6, MORF4L2, SPRED2, FBXL20, VIM, DEK, FOSL1, SEC31A, CLYBL, TMEM62, CALU

Gene list: TAK-733_COLO 205
TAK-733 perturbation in COLO 205 cell line (Tahoe Therapeutics)
